Citalopram-90 mg/kg in Corn Oil-Rat-Liver-3d
Rattus norvegicus, Enrichr library DrugMatrix

Set type: genes differentially expressed in rat or human cells and tissues after a compound
Resource: https://ntp.niehs.nih.gov/drugmatrix/

Up-regulated or higher (325):
Tmem176a, Nit2, Fkbp1a, Mcee, Cox7b, Pfkfb1, Cops9, Rbp1, Psmb7, Stbd1, Prph, Canx, Pgk1, Ptgr1, Ninj1, Mgst1, Bola1, Timm23, Sparc, Tmt1a, Isca2, Hsd3b7, Bkgd, Akr1a1, Pmvk,
Mrps16, Ndufb5, Psmc1, Mtch2, Khk, Gchfr, C13h1orf115, Acad8, Tmem14c, Psmb3, Atp5mc3, Plg, Sult1a1, Gk, Ces1e, Ccs, Slc19a2, Cyp2c11, Maob, HSD3B, Rps10, Ppm1a, Sult1e1, Cdo1, Adi1,
Mal2, Pold4, Bsg, Fcna, Dcxr, Gjb1, A2m, Bckdhb, Cdh17, Nr1h3, Micos10, Cbs, Rdh10, Yipf1, Bola3, Tprg1l, Smim14, Slc22a7, Map2k5, Copb2, Cyp2c22, Fgb, Msrb1, P4hb, Rps19,
Cd14, Ndufa10l1, Tmbim6, Lamtor2, Hadh, Hspb8, Farsb, Pyroxd2, Glyatl2, Txndc15, Tsc22d1, Chmp5, Rpl39, Hsd17b12, Spp2, Gclm, Cmbl, Wfdc2, Npm1, Akr7a3, Ugt2b15, Acadvl, Mrps25, Rdh16, Abcb11,
LOC120101643, Comt, Cpq, Dio1, Slc25a20, Kansl1l, Uox, Gadd45gip1, Insig2, Ctbp1, Scp2, Rexo4, Arf5, Uso1, Nedd8, C18h18orf32, Pdia3, Lcat, Mrps33, Tram1, Serpina3n, Mrpl15, Bcas2, Csad, Uqcrc2,
LOC685548, Timm13, Dctpp1, Rps11, Fmo1, Uqcc2, Gstt3, Mrpl16, Ppa1, Nnt, Psma2, Trir, Dhrs3, Selenop, Grpel1, Rack1, Fahd1, Ttn, Gdi2, Pnp, Acp3, Kynu, Crem, Rab11a, Shmt2,
Hikeshi, Nipsnap1, Slc22a1, Tor1a, Lypla1, Lamtor1, Apoa1, Bzw1, Gars1, Ndufb11, Hprt1, Slc10a1, Auh, Baat, Proc, Ubqln1, Rpl23, Ephx1, Ldhal1, Htra1, Azgp1, Cth, Dram2, Enpp2, Rps6,
Vrk3, Sec11c, Pck1, Mpst, Dnaja2, Mdh2, Timm21, Cpb2, Csrp1, Tmed2, Tst, Ndufb8, Atp5f1d, Gsr, Tuba1b, Cldn3, Lrp1, Rps20, Sec23b, Pah, Atp5mc1, Hoga1, Slc16a1, Trap1, Ces1c,
Sephs1, Rbis, Cept1, St3gal6, Pdia4, Fkbp11, Prkd3, Crym, Babam2, Ctsc, Aadac, Amacr, Itih3, Ddx1, Ugdh, Pbld1, Cyp2a2, Sdf2l1, Orm1, Cfi, Mrpl17, Alad, Slc66a2, Stac3, Cyp3a23-3a1,
G0s2, Selenof, Slc25a3, Nipsnap3a, Selenbp1, Rpl6, Ccdc47, Bcap31, Prdx1, Notch2, Fahd2a, Acaa2, Tfrc, Samm50, Gprc5c, Sigmar1, Ndufa5, Abcb6, Serp1, Gclc, Cyp4f6, Lrp11, Gamt, Prdx4, Ubl4a,
Adra2b, Decr1, Ywhah, Cyp3a18, Tsku, Serpind1, Rida, Gc, Adss2, Pemt, Srsf5, Gstm1, Atp5pb, Ddc, Fabp7, Dhtkd1, Ahcy, Ugp2, Psma1, Sod2, Lamtor4, Got2, Ldhd, Tmem205, Ldha,
Nrep, Spcs3, LOC302085, Creld2, Sec22b, Vps29, Ppp1cc, Ran, Sdhb, Cyb5a, Serpina3m, Cycs, Ciao2a, Selenow, Stmp1, Mpc1, Hao2, Pgrmc1, Ssr2, Hp, Cox7a2l, Mif, Cela1, Tmem97, Cd302,
Rpl10, Acadm, Tbca, Cpt1a, Gnmt, C4bpa, Akr1d1, Sod1, Tmem256, Gsta2, Vtn, Slc37a4, Emc10, Cmpk1, Echs1, Tmem50a, Erp29, Slc2a2, Mrpl41, Golga7, Dab2ip, Nfe2l2, Tspan12, Sec11a, Mbl1

Down-regulated or lower (275):
Abhd2, Abi1, Acaa1b, Acly, Acsl1, Acsl4, Acss2, Adh1c, Adipor2, Adora3, Akap17a, Akr1c14, Alb, Alcam, Ang, Ankrd13c, Anp32a, Apcs, Apoa5, Apoc1, Arhgef3, As3mt, Asic3, Aspg, Atf3,
Atp2b1, Atp5f1a, Avpr1a, Bach1, Bag3, Banf1, Btg2, C2, C3, C9, Ca3, Capn15, Cavin3, Ccdc80, Ccnt2, Cd74, Cdc50a, Cdip1, CES5, Chst10, Cideb, Cnot8, Cops4, Copz1, Cp,
Cpa1, Cpd, Cpne3, Crat, Crb3, Creg1, Ctsh, Ctsl, Cxcl12, Cxxc5, Cyp1a2, Cyp2c6, Cyp2e1, Cyp51, Dapk1, Ddhd1, Ddx24, Ddx6, Dgat2, Dnajc3, Dpp4, Dpys, Dusp2, Dyrk2, Eci3,
Eef1b2, Eef2, Egfr, Ehhadh, Eif3a, Etfb, Ets2, F10, F5, Faap24, Fabp1, Fads2, Fasn, Fbp1, Fetub, Fmo3, Fmo5, Fos, Foxa3, Fth1, Fyttd1, G6pc1, Gadd45a, Galnt2, Gbe1,
Gck, Gda, Gdf15, Ghdc, Glod4, Glod5, Glul, Gne, Gnpnat1, Gsta3, Hacl1, Hal, Herpud1, Hmga2, Hnrnpm, Hrg, Hsd17b6, Hspa5, Hspa8, Ibsp, Icam2, Id2, Idi1, Ier2, Ifrd1,
Il33, Inhbe, Irf2bpl, Jmjd1c, Jpt2, Jun, Kcna2, Klf6, Klf9, Kmo, Lamp2, Lhpp, Lipc, Lman1, Lrp6, Macrod1, Mag, Man1a1, Med1, Mfsd2a, Mgat3, Mmp2, Mrpl18, Mrps35, Mrps5,
Msl2, Msmo1, Mtarc2, Mtdh, Mxd4, Napa, Ndufa3, Ndufb10, Nf1, Nfib, Nlgn2, Nme1, Npc2, Nptxr, Nr0b2, Nr1h4, Nsdhl, Ntmt1, Nudt4, Nupr1, Onecut1, Os9, Osgin1, P2ry2, Pabir1,
Pacc1, Palm2akap2, Papss2, Pcsk7, Pdk4, Pdlim5, Pecr, Perp, Pgam1, Pgap2, Pgap6, Pgrmc2, Phb2, Pigr, Pklr, Plaat3, Plin3, Plpp3, Polg2, Pon1, Popdc2, Ppp1r3c, Ppp3ca, Prelid1, Prlr,
Prodh2, Psma4, Psmd2, Pts, Pxmp2, Qki, Rarres2, Rbbp7, Reep6, Retsat, RGD1561181, RGD1565157, Rnase4, Rnf103, Rnf130, Rpl12, Rpl29, Rpl32, Rps17, Rps3a, Rps8, Rrbp1, Sars1, Sat2, Sc5d,
Scn4a, Sds, Secisbp2l, Selenoi, Serping1, Serpini2, Sert1, Sgta, Slc25a25, Slc25a30, Slc25a45, Slc38a2, Slc38a4, Slc4a4, Smad5, Smpd1, Son, Srd5a1, Srrm2, Stat3, Stt3b, Sult2a1, Tacr1, Tars1, Tcp1,
Thnsl2, Tln2, Tmem11, Tnf, Tob2, Tpcn1, Tpt1, Ube2b, Ubl3, Unc5a, Unc93b1, Uqcrh, Urah, Vegfa, Vkorc1, Vps51, Wbp1l, Wbp2, Ybx1, Zbtb7a, Zfand6, Zfhx4, Zfp36, Zfp36l1, Zfp513
